Gene list: FBXO22
Species: Homo sapiens
Database: Harmonizome dataset LINCS L1000 CMAP CRISPR Knockout Consensus Signatures
Description: F-box protein 22. This gene encodes a member of the F-box protein family which is characterized by an approximately 40 amino acid motif, the F-box. The F-box proteins constitute one of the four subunits of the ubiquitin protein ligase complex called SCFs (SKP1-cullin-F-box), which function in phosphorylation-dependent ubiquitination. The F-box proteins are divided into 3 classes: Fbws containing WD-40 domains, Fbls containing leucine-rich repeats, and Fbxs containing either different protein-protein interaction modules or no recognizable motifs. The protein encoded by this gene belongs to the Fbxs class and, as a transcriptional target of the tumor protein p53, is thought to be involved in degradation of specific proteins in response to p53 induction. Alternative splicing results in multiple transcript variants. [provided by RefSeq, Dec 2010] (NCBI Entrez Gene Database, 26263)
Link: https://ncbi.nlm.nih.gov/gene/26263
Set type: gene perturbation
Association: gene-gene associations by differential expression of gene A following perturbation of gene B
Measurement: gene expression by L1000 assay

Increased expression (250):
AGR2, HPGD, AKR1B10, CEACAM6, CP, CDC42, TOX3, GJA1, XIC, NAT1, COG2, CCNB1, DIPK1A, CLCA1, RARRES1, SPON1, TXNDC9, SYT1, CEACAM5, MLPH, GPX2, GSTA4, ABCG2, CDC42EP3, CHGB,
CXCL13, CGRRF1, AOC1, S100A14, GRIA2, FCGBP, WT1, DNAJC12, TFF3, RPS5, TSPAN7, ENPP2, MS4A1, STK10, ESRP1, AHR, ENO2, PLS1, PLP1, COQ8A, PLEKHF2, NUDT11, TNC, CLDN8, RAMP1,
LGALS2, CYB5A, TMEM14A, CTSH, COLEC12, BIRC3, CCL19, TNS3, ECI2, AKAP7, COMMD3, GUCY2C, SLC4A4, FAM30A, SLC1A1, PCNA, DES, NR2F6, EGLN3, HMGB3, TMC5, MARCKS, GOLPH3L, KRT81, TUBB2A,
HMGCS1, PYCARD, EREG, EHF, PIN1, CRIP1, COPS7A, SI, TPD52, KRT20, GUSBP3, ZG16, NTS, PMEL, EVL, SERPINE2, UGT2B15, SLC44A4, MAP7, EPCAM, FXYD3, ITGAV, NPIPB3, CDKN3, PEX2,
CTNNB1, TYR, REG1A, UGT2B17, FABP1, BAG2, GCH1, CDH17, CXCL5, GSTZ1, HPCAL1, BMI1, ACOT7, HEPH, CYP2B6, DDX39A, ELP5, HPRT1, AGTR1, TFF1, RPL29, REG3A, EAF2, HSD17B11, SCD5,
SRSF7, TDP2, CLEC11A, DHCR24, CERS6, IGFBP4, PLN, SDHAF3, RHOC, RAB20, MALL, ACTL6A, LY86, SRC, SMC1A, FAM3C, GAPDH, B3GNT1, ACSF2, BAD, LONP2, VDAC1, GINS2, DCTPP1, LPCAT1,
ATP5F1C, CHGA, COPS4, ILF2, BCHE, ANXA6, TCF7, FMO5, NSL1, AP1S2, TYRP1, TANK, PRDX4, GRWD1, C7, OSR2, CERK, CX3CR1, PTGS2, SELENOP, LAPTM4B, IRF8, FZD5, QDPR, SEC23A,
ESR1, GBA3, NOTCH2NLA, SAR1B, CXCL3, RAB25, SLC3A1, SCAMP1, PRKCZ, CAPN9, AKR7A2, CXCL12, FERMT1, CD1D, EDEM1, PI3, RNASE1, THBS1, CYP1A2, CHRNA3, MREG, ENC1, THAP12, MTCL1, CDH1,
ATXN1, AMACR, EIF5, MAP2K6, LEFTY1, IL7, SPEN, LIPT1, HAT1, ADH1B, MOCOS, MS4A6A, FGL1, NAP1L3, SEMA4C, ZNF589, TRIB2, GALNT10, RAB38, KLK6, CYCS, C1orf115, LGR4, GPA33, GINS1,
CD1E, WFDC1, CST3, COA1, PTTG1, ALDH1A2, ADAM28, SUGCT, BIK, DNASE1L3, FEZ2, PRP4K, HMMR, PBK, ADH1C, FUCA1, MRPL48, CKS2, PLA2G2A, GNA14, GNG4, PFKL, CDC45, EIF3I, QRSL1

Decreased expression (249):
GNAS, NIBAN1, ANXA3, FABP4, KRT14, G0S2, KDM5D, ADM, HMOX1, IFITM3, CSRP2, KRT23, LCP1, CD55, MNAT1, KRT15, BAG3, IFI27, EIF1AY, PDZD2, HACD3, ATP9A, ARG2, MGLL, S100A8,
BST2, IFI16, FBXO21, PLIN1, BLTP2, STC2, POLR2D, FOLR1, TESC, PXDN, DHRS2, RTN2, ADGRG2, SOX11, SLC38A1, OXTR, PHLDA1, HSPA1A, WNK1, KRT5, LIMCH1, SPRY1, PPP1R15A, GNG11, WIPI1,
SERPINB8, MSLN, GABRE, TACSTD2, WWC3, AZGP1, ZBTB16, BRD4, ABLIM1, ATF3, PLAAT3, HSPB8, EFEMP1, SERPING1, TPD52L1, RRAGD, PLXDC1, ARMCX2, TCTA, S100A11, GABARAPL1, CAPRIN2, IFRD2, LMO2, STAT1,
KANK1, PFKFB3, KRT13, LPIN2, ADIPOQ, RHOBTB3, MECOM, SYNM, MET, LOXL2, LOX, PLBD1, TRIP6, PDE10A, SUPV3L1, LY96, IFIT3, WLS, DYRK3, LY6E, LAMB3, CRYAB, SCAMP4, HSPH1, NFIB,
GADD45A, FGFR1, TLE2, PPBP, NUDT4, CXCL10, FKBP4, IFIT1, MAGEA3, CX3CL1, CD40, RAB29, LEPROT, SPOCK1, RPS4Y1, HCRT, IFITM1, ASAP2, ASAP1, LYZ, PTN, CLCN4, MYOF, CLC, SIGMAR1,
PDPK1, CRISP3, MX1, VWF, STATH, TAP1, CD163, ZEB1, MBNL2, BMP2, PDLIM4, PICALM, PMM2, CHI3L1, ZYX, CREB5, AMOTL2, PROM1, KRT17, EPB41L1, ZHX2, ARHGEF4, LAMP1, SLC43A3, ERGIC2,
EIF5A, LEP, MBOAT7, LSM5, GGH, HSPA6, MAGEA1, SIRT3, R3HDM4, SLC31A2, FZD2, PENK, COL9A3, GSTM3, GALNT6, SLC7A1, FZD10, TNMD, TRIM29, ARMCX3, BCL2L2, MTARC1, TMBIM1, DEPP1, WIPF1,
ZFP36L1, RIGI, CNTN1, SERPINB5, WASHC4, ATAD2, BDNF, TIMP1, SOD2, TULP3, NPC1, CSF2RB, DDR2, HK2, WBP4, ACKR3, COL15A1, FRS2, IFI44L, CEBPB, DHDDS, CSF3R, TNPO2, MN1, MCTP1,
EGR1, UCP2, PSCA, AQP3, TM9SF3, TMEM243, INAVA, DMD, PLAUR, DDX42, FNDC3B, NID1, DRAM1, ZNF185, MT1X, CD74, CXCL9, JCAD, ITM2A, IFI44, CLEC2B, DOCK9, CYP4B1, NTRK2, C5AR1,
INHBA, PPP1R1A, GLUL, MAP1B, PAX6, RAPGEF2, PF4, LIMA1, MSMB, PTP4A3, PLEKHM1, SEC62, TMT1A, PAM, SLC25A13, GBP1, ANXA1, SCAND1, STC1, MICB, ITGA6, ACD, MGRN1, MFSD1
